Set: CB-49-OG36_10uM
Species: Homo sapiens
Database: Harmonizome dataset NIBR DRUG-seq U2OS MoA Box Gene Expression Profiles
Description: Dose=10uM, N-((1S)-2-Amino-1-(2,4-dichlorobenzyl)ethyl)-5-(2-(methylamino)pyrimidin-4-YL)thiophene-2-carboxamide, PKA and AKT (a.k.a. PKB) targeting AKT1 (Novartis, 16043304)
Link: https://pubchem.ncbi.nlm.nih.gov/compound/16043304
Set type: drug perturbation
Association: gene-drug perturbation associations by differential expression of gene following drug perturbation
Measurement: gene expression by RNA-seq

Increased expression (974):
KRTAP21-2, RPS2, RPL19, ATF4, RACK1, MYCT1, SLC3A2, EIF1, RPL3, UPP1, RPL37, MT2A, OCIAD2, VIM, RPL4, MT1E, RPL23, RPL31, CD63, YBX3, EEF1A1, SPINK1, RPL29, RPS4X, NNMT,
RPL38, RPL26, FTH1, NUPR1, RPL7A, TMSB10, RPL13A, TMEM71, DCDC2C, RPS24, RSL24D1, EEF1D, RNASE1, MYL12B, RPL15, RPL7, RAB32, ITM2C, RPL36AL, RPL22, RPL5, TPT1, UBALD2, LRRC37B, BTN3A3,
RPL9, RPS13, GDF15, GLRX, RPS8, GSTO1, RNF145, RPS9, RPL35, CDPF1, EIF3F, RPS3A, NOP10, XAGE1A, CTSB, RPSA, ARFGAP1, SLC25A6, IL18, MYL12A, VAT1, NDUFA6, TMED3, NACA, RPL35A,
SMAGP, TXNL4B, RPL14, RPS25, RPL11, MCRIP1, NOP53, CD44, MRPL13, RPL12, OSER1, KXD1, BEX2, MRPL51, POLR1D, ESM1, BAG1, TRIB3, WASF2, COX6A1, YWHAB, DCAF7, PTPN18, SRI, ATP6V0E1,
BCL2L1, RPS6, SAT2, EIF3D, HUS1B, TOMM5, RPLP2, EIF3L, NDRG1, RHOB, PEA15, HLA-E, AIG1, TMBIM6, SLC25A5, NPC2, BBC3, CCN2, RPL6, EIF4B, HHATL, NDUFB4, TM4SF1, RPL32, SYPL1,
KRT34, NME2, EEF1B2, PABPC1, S100A11, MAP1LC3B, RPS21, AEN, SF1, KLF6, EIF2B2, TRIR, COX5A, EIF4EBP1, RPL10A, SSR3, MYC, PFDN5, STC2, PEBP1, FAM24B, PSMB4, HINT1, EMC3, MAP1LC3B2,
RHOA, GABARAPL1, IGBP1, CLEC1B, ZNF581, POMP, MRPS18C, CCND2, AKR1A1, AMIGO2, TMBIM1, MMP10, WIPI2, NBEAL1, LDHB, PPP1R15A, HNRNPF, SLC25A3, PRR9, RPL27A, ITGA2, CD59, SPSB3, MTHFD2, NBDY,
PSMB3, NME1-NME2, YBX1, CYSTM1, MMP3, SNRPD2, ABL2, NSA2, COPRS, ERP29, TOMM20, FAU, NOB1, CSNK2B, SCG5, PLEK2, COX4I1, ARL9, NDUFA12, CCNB1IP1, MAFF, IER2, UQCRH, MAD2L1BP, KLF3,
CATSPERZ, RPL36A-HNRNPH2, PEX39, EIF3M, ARL14, MYO19, CIAO2B, PPIB, LY6K, GUCA1B, STX3, NRBP1, KIFC3, AHCY, PSMA5, DERL1, TUBA1C, RPL39L, SNAPC1, SMOX, BUB3, ABTB1, LTAP1, UROD, ZFAND3,
DRAM1, SPANXN3, DDIT3, SPIN2A, LRRFIP1, CEBPG, LEPROTL1, PCID2, MCL1, RPS18, CLIC1, RPS20, ETV5, SUPT4H1, RPS27A, CTDSP2, BEST1, PHLDA3, MRPL15, SMIM26, MID1IP1, SELENOS, UBE2V1, TOM1, ADAMTS17,
RNF10, EIF3H, HRK, YPEL3, BFAR, WDR45, UXT, LETM2, RNF7, RAB5IF, PSMB1, AVPI1, SUGCT, UNC119, MCTP1, EEF2, PCNP, AUP1, UBE2D3, XAGE5, ANKRD11, TOLLIP, CAMTA1, CD9, ARC,
CDK2AP2, RNF114, EEF1G, FAM168B, DNAH10, NEDD4L, CREBRF, WDR6, PFDN2, GADD45A, CMYA5, PTTG1, UBXN6, CEP95, KCMF1, PTPRK, ATP6V0B, CTNNA1, ZNF33B, RPL8, SOD2, TRMT112, UQCRFS1, DGKI, LTBR,
MAP2K3, ARMC10, VTI1B, YKT6, TXNL1, CAMLG, SNAPC2, SAP30L, CHTOP, COX7A2L, GAB2, RPS7, RSF1, CAMK2N1, PRDX4, DOK5, CD99, LRRC75A, PDCD2, MXI1, RPL23A, SLC38A1, MIMS1, KHDRBS3, GLTP,
N4BP3, SYF2, SAV1, RTN4, SERF2, TATDN2, CITED2, HLA-B, KLF2, CSKMT, SNRPD3, NFKBIB, ARHGEF18, NDUFC2-KCTD14, SSR2, DDX39A, PRRG1, ATP5ME, MPLKIP, DHRS7, CDC42EP1, REEP5, PTTG1IP, NDUFC2, CHMP4C,
RPS23, SERP1, BTG1, SLC25A38, SUN1, PHGDH, TSC22D3, PAPPA, CUL4A, FAT3, MOGAT1, TXNDC17, PDRG1, RPP21, FLII, LSM3, B2M, TMEM167B, NMRK1, PPP3CA, PYURF, RELA, ERVK3-1, HNMT, GABARAPL2,
FAM241B, MAFK, PSPN, PDCD5, MRPS17, ETV4, ZNF622, ARHGEF28, CSNK1E, GRINA, CALML4, COQ8A, COX19, PITHD1, RSL1D1, LSM1, RPS19, KLHL42, SLC35C1, TLE3, OVGP1, RANGRF, ISG20, RALA, EIF3K,
PERP, ZNF496, SLC1A5, CTTN, MYO5B, KLHL21, WIPF2, CEBPB, CNIH4, TMEM154, UBA52, MT1H, ARHGAP27, FOXO1, DNMBP, NOP16, PSEN1, PELI2, SERPINB8, MAFG, IFT20, PRCC, EI24, ACOT1, SARAF,
IRF2BP2, OLAH, GAB3, MRPS15, SAP18, UBFD1, RETREG3, SLAMF7, UBE2D2, TRMU, LAMTOR2, EMP1, C8orf76, CWC15, NDUFS4, ELOC, ATG101, ZNF547, TAF4B, SIKE1, NCBP2AS2, FBXO32, DORIP1, EMILIN2, NFYA,
PMAIP1, AURKAIP1, ATG12, TMEM216, RAB11A, ERCC1, SESN2, MAF1, RPL17-C18orf32, CASP4, MED10, RIN3, SNRNP27, CENPA, LEFTY1, PTCHD4, URI1, PDLIM5, TAX1BP1, MANBAL, GOLGA7B, SYNE1, MTMR14, RHEBL1, RAB35,
DNHD1, FGF13, FOSL1, VSIG2, GRB10, ZNF593, PNRC1, NDUFV2, PELO, GRPEL2, HOXB6, SPG21, GAL3ST1, GOLT1A, RCN1, COX17, PAGE2B, KRT33B, ANKRD10, PLEKHO1, CGRRF1, FGF5, TAF1D, TARDBP, YTHDF2,
DCUN1D5, CGGBP1, TRIML2, GTF2A2, NDUFAF2, UBALD1, EMC6, CRACR2A, MIURF, ALKBH2, PSMB2, KIFAP3, NHSL2, PRDX5, HECA, LARP1, JMJD6, SYNJ2BP-COX16, ANKRD1, RRAGC, FBXO7, CHURC1, NAIF1, NOA1, PSMD7,
DUSP12, SBSN, APP, KCNH8, PAGE2, SEC11C, LRATD2, CYP2J2, RAB4A, RNFT2, MDM2, COA8, FUBP1, RIPK2, CCL3, LETMD1, ERC2, GPR137B, CIAO2A, SLC7A6OS, UBL5, KDM7A, CSNK2A2, EPG5, RWDD1,
PCNX4, GMNN, MAX, PI4K2A, CCL3L1, UBAP1, MKNK2, LURAP1L, GLRX5, LYPLA2, MCUR1, NOL7, EXOSC4, RPL27, DCAF12, RFPL4A, ANOS1, ATP5F1C, RORA, UBE2R2, PLIN3, FAM241A, MIS18A, LPXN, ELP2,
GDAP1L1, PDS5A, UBAP2L, STK40, RASSF1, ARL8B, DAZAP2, ACYP2, SEC61G, SPNS1, LGALS3, SPANXA1, TEX10, VWCE, GORASP2, EWSR1, SREK1IP1, MALSU1, UBE3D, MRPL32, RAN, SLC25A19, RFPL4AL1, UBE2B, RMND5A,
ZNF530, CHRNB1, PSMB7, VPS37C, ASNS, GTF2B, PPA1, SLC9B2, DDX23, RNLS, CSTB, RAMAC, PLEKHB2, NDUFC1, MFSD2B, PSMG2, PLIN2, USP4, TBC1D15, ARMCX1, SPCS3, NBPF12, RBBP8, OSBP2, SPATA1,
CRK, ANG, UBASH3B, SETD5, TRIM25, CTSC, DUSP3, NETO1, XBP1, TSC22D4, DCP1A, BDNF, UST, ATP5F1E, DEAF1, TLCD5, ATIC, CERS2, ZNHIT3, SEC11A, SH3BP4, NR4A2, PTP4A2, CNRIP1, CDKN2AIP,
FST, AGO2, TNIP1, FTCD, SDCBP2, NUTF2, DHRS3, CTDSP1, TENT5A, C11orf91, ARHGAP30, TTC9B, TMEM81, EID3, CNBP, RNPEPL1, KLHL36, RAB39B, TWNK, TACR1, RNASE7, EGFR, PRH1, PRX, TMEM243,
CERS6, NBPF11, C1orf216, CCDC107, RAB7A, TRIM8, CDK9, ZNF557, PRELID3A, RBM4, DPM1, RPL41, SNU13, COMMD7, CBLL1, EGFL7, HPS4, NECAP2, FBXO22, ATF3, SMAP1, ERGIC3, TRUB2, SERF1A, PRDM11,
TLR4, CYP4F3, TACC1, MORF4L2, IGFL2, KIAA1191, ANKH, MAD1L1, QKI, HMGXB3, GNAS, IL24, RNF4, TFIP11, AOC3, SFTPA2, GLCE, CDV3, UFD1, CHERP, RBPJ, RIC8A, GATA3, GNG12, MMADHC,
COX14, PLEKHM2, TMOD1, MFSD12, COA6, DBI, SPANXA2, CCNG1, RPS10, MRPL18, FAM120C, SDCBP, TMEM11, CHMP5, CDK7, UBE2E3, KPNA2, NAA60, TKT, SPX, PUM1, DDOST, RELL1, SRRD, PISD,
RPS16, PPP1R18, PARL, ETF1, DESI2, CHORDC1, CDKN1C, AREG, TXLNA, TTC19, INHBA, RMP64, RNF6, BECN1, RRAGD, CLDN1, B4GALT5, SP140, YAF2, METTL2A, ARPC5, PRKAB1, TMEM59, RAC2, ZNF207,
CEP135, UFC1, KLHL24, ARPP19, SIRT6, SH2B1, MTPN, ATP5MC2, KBTBD2, SYS1, RDH14, GGA1, AP1AR, NSUN4, AXIN1, KLF13, TFG, PLAAT1, ZNF383, SMIM29, NPM1, FLCN, ZNF550, BRF2, MTMR12,
CUTA, ZNF697, VGF, KIF21B, OAZ2, TMED10, KDSR, PNLDC1, ATG13, TPRG1L, ANKRD28, PRDM1, CEBPD, ELOVL4, MED31, TNFAIP8L2-SCNM1, PCNA, WDSUB1, CCDC89, IER3IP1, RBAK-RBAKDN, MINDY2, UGCG, HTATIP2, TMEM225B,
ZFAND6, BCL10, LAMTOR3, CD276, TIPRL, DMRTA1, LIMA1, LPIN1, EIF5, SUGT1, INO80E, ACYP1, ZNF141, LSM11, ZNF282, TIMM8A, GOLGB1, XDH, METTL5, LAMTOR5, KLF5, CD164, EIF3G, SERTAD2, DDI2,
ZNF367, EMC8, TBX19, KCNE5, RGS10, AOC2, NACA2, UQCRHL, IL6R, MT1X, ZNF410, SPPL3, DDX17, SH3GLB1, HTR3A, CELF1, SPANXD, SPRED2, PLK3, ABHD13, SERINC1, AFTPH, RPL30, NMU, C15orf61,
RALGDS, NR4A1, HPCAL1, TP53RK, FAM32A, DEDD2, ZBTB43, TMEM248, FRG1, FYN, PMP22, HYPK, RXRB, ARHGAP22, TMEM50A, EIF5A2, SLU7, ARID5A, CPEB2, GSK3A, MAP3K11, NECTIN4, FUCA1, CKS2, GART,
COG3, ARF4, TIMP1, ZNF79, SLC35F2, GPR176, STAMBPL1, SLC22A15, RGS17, TMED5, PRELID3B, DSTN, PPP1R35, RTN2, PAWR, PQBP1, RNF44, WHAMM, LRRC8D, ADAM17, TRPM7, COX7B, PDCD6, SACK1G, AAMDC,
HLA-C, KRTAP2-3, C14orf119, ROCK1, SRP19, RGPD5, RNF11, PPIF, RNF138, NAA50, RXYLT1, FAM43A, UBXN2B, RNMT, TRIM11, DCTN5, BRIP1, PLPP5, STK35, SNRK, GCNA, NAA20, NIPAL3, ELOA, KIF2C,
TCF20, COL17A1, SLC39A13-AS1, GMEB1, UTP25, LHX5, TNXB, NDC80, ERV3-1, ZMAT3, WBP11, TSPAN14, PSMA2, VMP1, NTNG2, KCTD2, HECTD1, AGA, COX7C, C11orf68, ATP6V1G1, SNRNP48, RBM42, PIK3IP1

Decreased expression (1304):
DHRS2 CENPM PDXK KRT81 HNRNPD NDUFAF8 SERPINH1 ATP5MC1 ECHS1 UQCC2 ASL NAP1L4 CALR REXO2 RRM2 MRPS11 TPM1 TNNI3 MYH9 KRT75 CCDC167 HSPB1 PDZD2 MAGED1 CCT7
COX8A PHPT1 EDN2 GALK1 NDUFA11 IDH2 POLR2L CLPTM1L AP1M2 VPS72 ID1 USP5 GSTM4 HDLBP MFAP2 PRPF8 MYL6 TFDP1 GALE LOC112694756 CENPX NAA38 THY1 POLA2 ROGDI
CRYAB PDLIM7 LOXL1 TIMM13 COMMD4 PRDX1 MICOS10 TAGLN GAMT TGM2 LSM7 MRPL14 SLC25A10 OAZ1 CSDC2 LGALS1 HYAL2 POTEF SYNGR1 HCFC1R1 TMEM132A TBCD PDLIM1 E2F1 AGTRAP
NT5DC2 LRPAP1 JPT1 SCRN2 GSDMD GSN SRMS EIF6 COL1A1 ANAPC15 CAVIN1 S100A2 ESYT1 LOXL4 FSCN1 MRPL30 RNASEH2C LINC02762 ARPC4-TTLL3 DBNL FHOD1 TUBA3C UROS KRT17 APLP1
FADS2 FSTL3 ARHGEF40 AP2M1 POLR2E PSMC3 UNC13D PRDX2 TRAP1 UBL4A CSE1L MICOS13 ATOX1 GPX1 DNPH1 FIBCD1 GUK1 TUBB4B ROMO1 PLOD1 CXCL14 B9D1 RBM3 ABHD14A-ACY1 MTHFD1
DCXR SIVA1 ERI3 LMNA CAMK1 MTG1 STMN1 LRIG1 MCM3 ENO1 RUVBL2 LAGE3 FIS1 DGCR6L PRPF31 PRPF6 MAGED4B IFI27L2 NDUFA7 ACADVL NES YIF1A LAMTOR4 CLDN4 CRELD2
SLC12A7 FIBP CKB TUBG1 PTOV1 SMARCB1 GINS2 MRPL12 CAPNS1 MMP24 CLU L1CAM NF2 SELENOM IMPA2 DYSF TIMM17B CISD3 AP2S1 CNPY4 MYBL2 COL16A1 KRT8 ARL2 GPC1
NME3 FES POLD2 TRIP6 PAQR4 CRABP2 DNAJC8 SNRPA BABAM2 UQCRC1 ZDHHC12 NDUFS7 CCNE1 SLC22A17 BCAR1 TMEM37 MVP HOMER3 TUBB CCDC24 MYL9 SNRNP200 FUOM DPP3 A1BG
PFKP NEDD8 ARF5 ID3 SERPINE1 FUS ALDH3B1 CCDC85B THOC6 PMPCA TMEM9 HNRNPAB TNNT1 RABAC1 PRNP PNKP LARP6 PPIE HAGHL PLCB3 SLC33A2 PSMC5 MXD3 EIF5AL1 TIMM8B
CDK5 NSMCE1 TUBGCP2 APEH DTYMK TSPAN4 AKR7A2 TMSB4X PSMD3 SUPT5H PAFAH1B3 NCSTN PTRHD1 NTHL1 QPRT FOXS1 PPM1G STEAP3 ACOT7 CALB2 WDR18 PARK7 TNNT2 HSPA1A MYL2
LAMA5 NCAPH2 NAT14 CCNI SUMO2 WNT11 PIKFYVE CHCHD6 ECH1 THOP1 SDC1 PKMYT1 PCSK7 PTMA BABAM1 KRT80 DNMT1 PACSIN3 SSC4D ZNHIT1 PDLIM4 AP2A1 ADGRG1 TK1 CHAMP1
PGP TPI1 DYNLL1 BCL7C TRPC4AP UCP2 NUDT8 PSMD4 APOBEC3B NDUFA3 NDUFA13 CYBC1 SYNPO OLFML3 METRN MDK BCKDK C19orf33 INTS1 SNRNP25 KREMEN2 TMEM141 HDGF TUBA4A HSD17B4
GPAA1 PDLIM2 UBAC1 MCM5 CRIP2 TP53I11 CTSH ANXA2 NDUFAF3 CENPB SDSL NME4 ATAD3A HAPLN1 MOV10 PPP1CA RNASEH1 XRCC6 TMEM179B EIF3B ELAVL1 MUSK C11orf24 NIPSNAP1 JUND
POLD1 LFNG TSTD1 ARF3 PSMD8 FPGS EPHB3 TINAGL1 NDUFB10 CDC45 TEDC2 NUDT14 WFS1 TTLL12 PTGES2 ACO2 ACAP1 AK2 FXYD6-FXYD2 STUB1 MSRB1 PCYT2 PFKL CD151 NDUFV3
NDUFA9 MAPK12 NTMT1 SCO2 MVD CHD4 KPNB1 DDAH2 SNF8 METTL26 MRPL23 MCRS1 SDF2L1 UQCR11 SLC25A1 RRP36 SCD CHLSN SPARC MICALL2 CLIC3 TAF6 RBP1 EEF1A2 MEA1
MYEOV ARPC1B PSMD2 VCP MRPL20 ACTN4 PMF1-BGLAP PGK1 RUVBL1 TCF25 TMEM214 CD70 SERPINB6 CDK4 P3H1 MAB21L4 FOXO6 ARFRP1 MPV17 GNB2 RPS28 GADD45B ABHD16A TRIM16 FTSJ3
ACKR3 CIRBP CCS CKAP4 ANAPC5 HRCT1 CUEDC2 HIRIP3 GNB1 METTL22 CCDC28B KHK PPP1R14B C1orf198 SMAD6 C19orf81 DPM3 LPCAT4 SLC38A10 MED16 FSD1 PLEKHG3 TMEM256 NPPC NPLOC4
PIH1D1 HCFC1 ERG28 P3H3 POLR2F PRPF19 SLC44A2 GLB1 ANXA8L1 CADM4 CERCAM RRP12 SDF2 TRAPPC1 NDUFS8 CLSTN1 CHCHD5 PTK7 PLCXD1 ASMTL PPP2R1A PRAF2 TTF2 RPL22L1 LSM4
UBE2L6 HSPA5 PCBP4 JOSD2 NDUFV1 MCM7 OBSL1 SAMD11 MARCKSL1 MPRIP HSPBP1 RARRES2 RASSF7 PAXX RAB26 MMACHC COPS6 SIL1 HINT2 COTL1 FOXP1 FLNA NOTCH3 SAC3D1 RNF5
PHLDB1 HR FDFT1 FAM20C MVB12A ANAPC16 PSMB6 AIFM2 CTPS1 PPDPF RRAS BORCS8 TRAPPC2L ZCCHC24 SRSF2 NOMO2 GSTZ1 COQ9 C1orf53 GPS1 SPTAN1 DKK3 AGPAT2 FAM50A NAPRT
LPCAT3 FN3KRP SEMA3B ASAH1 PGAM4 ITGAE HYAL3 LAMTOR1 CDC6 ETFB P4HA2 GLIPR2 IGFBP5 LHPP DNAJC11 FAH DGCR8 ANXA6 DHCR7 ZNF467 MAGEA4 FAM229B CPA4 NTPCR VPS16
SPTB PLAUR GMPPA SDC3 NDUFB8 CBX2 FAAP20 HSP90B1 HSD17B10 IFT43 PCOLCE BUD23 RNF40 RMND5B TMEM238 NREP KEAP1 MCM6 NDUFB7 RTL8C EFEMP2 CINP ANKRD52 TSPAN31 TMEM205
TCF19 RASA4B RABGGTA SOAT2 NFATC2IP ASPSCR1 EFNA4 RFC2 TRAPPC9 STRA6 RAD9A PLCE1 HNRNPA2B1 FKBP4 LONP1 CHMP6 HSD17B8 NAXE TUBA1B IFI30 KPTN C1QTNF12 ARL4C PRPF40B SNX17
CCND3 CALU PMM1 COPZ1 PFDN1 DENR ANAPC11 DNAJC5 STK25 DOK7 EXOC3 TLN1 SLC2A1 TMEM106C TRAF7 DDIT4 CNN2 RNF187 PARVG EHBP1L1 C22orf39 HDAC3 TRIM47 PDAP1 CHST12
DYNLL2 ZDHHC24 RPS6KB2 MOGS OGDH GLG1 KLHL25 EPS8L2 UBA1 RASSF4 DAG1 SLC2A4RG LMBR1 DEF8 RBM23 ACOD1 ERCC2 RAB7B LGALS3BP SEC61A1 PCLAF ITGA7 BAIAP2 OS9 NDUFS6
TIMP3 RTN4R TNS3 KAT5 DNAJB1 SHISA5 SARDH COG4 KCNJ3 CCHCR1 G6PC3 FHL2 MLF2 PLAT SREBF1 HEMK1 OGFOD3 MXRA8 LRRN1 FAM234A SPAG7 UQCRC2 POLE NDUFS2 HMBS
TAGLN2 IMPDH1 MECR ALDH1B1 POLR2J CYB561D2 TAFA5 MMP14 JMJD8 SEPTIN5 PDIA4 BEX3 LMF2 COL4A2 USP39 C1QTNF2 PHF19 CREB3L1 OPLAH SNRPN NAGLU FDXR PRMT1 INTS11 MAP4K2
TMEM160 SARS2 MAP2K2 INTS9 C1orf122 NOC4L NCAM1 CDKN2C FAAP100 AK1 NECAB3 GNPDA1 PI4KA BRICD5 NPPB GLS2 CBY1 CST3 VPS35L APOL1 RNASEH2A P3H4 EPHB2 PSMB9 DCBLD1
UBE2C NSUN5 LAS1L YIF1B EIF2S3 RABL6 SWI5 MIMS2 LIMS2 KRT14 COPZ2 NAGA SLC6A4 NCLN RIPOR1 SDR39U1 CTSL TACC3 ASIC1 GPN2 RPUSD3 OGG1 TBCB SSBP4 EDARADD
STYXL1 SLC25A29 DDTL DCPS CCDC80 MRPS10 OGDHL HDGFL2 TOMM40 TIGD5 SEMA7A MYO1E GPS2 AFG3L2 MRPS7 SLC50A1 ANTKMT KCNH3 BIRC7 INTS5 MN1 MSRB2 C1QL1 RECQL5 HMOX2
POP5 B4GALNT4 BRD3OS CD320 REEP2 CHST14 DDX41 S100A9 ARFGAP2 PKM EHD2 FZD2 AP5B1 HSP90AB1 IL32 DNAJA1 SELENOH SHISA4 HDDC2 NUDT16L1 SCX TMEM222 SPSB2 CA12 RGS19
ENO3 MTHFD2L TIMM10 NRM HIF1AN ABHD12 RCOR3 PEF1 TCEA2 SMARCA4 TTC31 CTXN1 PFKM NPM3 GPR137 PSME2 SAFB2 TREX1 TRIOBP SPACA6 RMDN3 MYDGF TCEAL2 MYH10 PARP2
GRIPAP1 RING1 TUFM TRA2A ATP5MF NUP188 PES1 ACO1 WDR62 RASGRP2 ALKBH6 PYCR1 POFUT1 FGD1 KLC4 KLK6 RANBP1 CALM3 DIPK1B IPO4 PFN1 AKIP1 HOOK2 PPP6R2 CXXC5
VPS25 REX1BD MUC1 VAMP5 ENHO PTPRA ZNF133 WDR54 FANCA SELENOW NXN SFXN2 MTFP1 HNRNPDL YWHAQ EFHD2 ARHGEF39 TCP11L1 MANF ADGRB2 PRC1 TMEM120A TLE5 NANOS3 CADM3
SLPI WDR76 EMC10 PRKCA PFN2 B4GALT7 THEM6 XPO1 UBE2I CARS2 AXL MBOAT2 CDCA4 MAP7D1 NOMO1 COL18A1 INTS4 COA1 FEN1 NQO1 NCAPD3 KATNB1 POLR3K PPP4C MGMT
NISCH MTLN CCDC9B BOLA3 KCNIP3 SNUPN TEAD2 PIEZO1 CLMB RRP7A SLC25A26 FSTL1 IRGQ ARRB1 DCTN1 RAB34 S100A10 CLN6 JTB EIF3C PRKDC LMNB2 TMEM161A JMJD7-PLA2G4B THAP8
TXNDC5 MAGED4 RARA MPDU1 RNF103-CHMP3 FOLR2 PITPNM1 ISOC2 PPP1R7 BMP1 L3MBTL2 CALM2 B4GAT1 TRMT2A TXNRD2 HAUS7 IFT122 SCARA3 U2AF2 C1D AMDHD2 COMT NCOR2 ANP32A TNFSF9
COMMD9 CHD6 RPS14 MAD2L2 PLAC9 GNAI2 ATPAF2 GAPDH WDR5 PNPLA6 SYTL3 TELO2 MRPL40 LMAN2 PSRC1 CENPN PARVB RPS6KA1 S100A3 MRPL24 TRAPPC12 ANP32E CLSTN3 METTL1 HMX2
EMC1 ITGA5 XRCC1 WDR46 BMP4 EVL PIGU MPP2 SGCA ANAPC7 BRI3BP VPS28 GLYCTK TBC1D5 NDUFA2 FADD SUN2 PUSL1 CORO7-PAM16 ARMC6 ARL16 MAN1B1 ASCC1 GAA THYN1
AURKB RPAP1 SLC29A2 TGFBI FASN CPNE2 XPO6 GAS6 CHURC1-FNTB CIB1 BIK SRSF7 TOMM34 ABCB8 SURF1 MRC2 ALDH16A1 KANK2 TWF2 PODNL1 EMID1 MED12 SYTL1 FLNC STAB1
AHNAK2 DPCD TMEM208 DCTN2 UQCRQ AP4M1 RANGAP1 CCDC152 SPPL2A QDPR SELENON DNASE1 TEX261 PTCD1 BOP1 OST4 CHTF18 NUCB1 MED24 FAHD2A TBC1D9B COL5A1 MLST8 NUBP2 ITPKA
RNPEP RHOBTB3 CUEDC1 SALL2 LCTL RNASE12 SLC67A1 AP1B1 SOX12 AGPAT1 SAMM50 BMS1 AP1S1 MICALL1 TGFB1 FLYWCH2 TIMM50 MAP4K4 SLC27A5 UNC45A SOCS1 PTMS GATB HAUS8 CTDSPL
DMAC2L FBXO2 EHD4 SERTAD3 MTHFD1L LAMP1 FGF1 LONP2 HOMER2 MAPKAPK3 YBX2 SELENOO GNS RAB4B LRRC14 WRAP73 SPSB1 METAP1 MRPS34 SEPTIN6 CNFN CHD3 MINDY4 AKR1B1 CCM2
KIF4A WNT10A PLXND1 PVALB GALNT17 NIT2 PROC ATP5PF LIMK2 SUPT16H NDN C6orf15 TFRC NAGK DCTN3 MMAB DUS2 FTSJ1 RCE1 WNT6 MTCH1 FANCD2 DNM1 ADORA1 ENC1
PDGFRB COMTD1 SYCE1 ZNF76 SCFD2 ASAP3 TPM2 BCAT2 MEIS3 SPG7 RBM14-RBM4 HUWE1 GCDH ACAP3 AIFM1 FKBP1A MRPL41 NCBP1 GRWD1 RBM10 TCTA PLSCR3 DECR2 MFGE8 PPID
ITPA SACK1H IGFBP6 PAPSS1 LRTOMT CHID1 ABHD11 PNKD SNRPB RELL2 ADCY8 ZFPL1 MCM4 LDHA SLC29A4 MAFA MAP3K6 ANP32B SEMA3F SCLT1 ING5 SRSF9 LIN7B RER1 BAG6
CEBPZOS DISP2 KTN1 AK5 BDH1 SSU72 ORAI2 IFI27L1 ARFIP2 NBEAL2 ADGRD1 STIMATE ZDHHC16 FBH1 GNG4 NCAPG DDB2 CLSPN PCBD1 DHX30 MGRN1 ABCF3 HBEGF MSLN NME1
DTD1 RTF2 MMP23B ALPL PTDSS1 LAYN HERC2 IKBKE MSMO1 SHMT2 NEK6 ILF3 KIRREL3 HAX1 PICK1 ANO2 KDM1A EIF4A3 PPP1R9B LYPD6 NDUFB1 ZNF580 SF3B3 ERBB2 LMO1
IGSF9 MRPS14 KNOP1 CASTOR1 MAPKAP1 GEMIN4 ZNF83 TBC1D2 MOSPD3 COA3 DSN1 ASS1 FAM187A SF3B5 WWP2 TSPO IRF3 ARHGEF25 DPYSL3 DOCK6 YWHAE CSRP1 NDST1 TMED9 IRF2BPL
SLC25A11 TROAP RPS3 ENO2 EEPD1 ZNF511 ATG4B SLC26A6 NGEF PNMA6A NRDC CENPT TKFC SPOUT1 EXOSC7 DDX56 GRK6 CDC16 IL11RA TGFB1I1 ZDHHC8 ZMYM3 NELFE SLC66A2 WASHC5
CDK5R2 CNN1 KLHDC4 UNKL XPO5 ALPK2 TMEM143 DDB1 EEFSEC PCYOX1L SMTN TEF SNTA1 DPYSL5 SLC12A4 ANKRD39 ZCCHC17 TMEM109 DDX19A ANKRD2 BCL2L12 OVOL2 STIP1 POLR2I RHOF
LRSAM1 ALDH1L1 MED25 SAFB EDC4 PRKAR1B PSMA1 RFT1 MRPL57 RECQL4 SLC35A4 KIF20A ENTPD6 PXDN DNAJC1 PCCB RCAN3 MRPS25 TARBP2 GPX3 TLCD1 CHST6 ADRA1B CCDC134 ARID1A
MCCC2 PWWP3A INAFM2 TXN2
